Organism: Homo sapiens
Source: Enrichr library LINCS L1000 Chem Pert
Set type: genes differentially expressed after treatment with a drug or compound
Resource: https://clue.io/

Up-regulated or higher (59):
ADCK2, ALDOB, ALMS1, AOAH, AP3S2, APOBEC3A, APOBEC3B, AQP9, ARHGAP28, ARHGAP32, ARHGAP33, ARHGEF3, ATP9A, BBIP1, CAPG, CEP68, CLEC7A, CLU, COCH, COPZ2, CYP1A2, DBP, DCAF11, DDX19A, DIPK2B,
DLEC1, DNAH3, DYNC1LI2, EIF5A, ENDOU, ENSA, EPS8, FAM234B, FASTKD5, FGA, FGFR3, FRMPD1, FZR1, GLP2R, GNA15, GNAT1, GYG2, HBB, IL16, ITGA8, KDELR2, KDM6A, KHDRBS3, KLC2, LHX1,
LY75, MIA2, NPAS2, NPBWR2, QKI, RAB11FIP2, RAP1GAP, RB1, RTN3

Down-regulated or lower (31):
- LYRM1 (LYR motif containing 1)
- COPS7B (COP9 signalosome subunit 7B)
- MAMLD1 (mastermind like domain containing 1)
- SLC27A3 (solute carrier family 27 member 3)
- FAM120A (family with sequence similarity 120 member A)
- CD81 (CD81 molecule)
- ARHGAP25 (Rho GTPase activating protein 25)
- ATXN10 (ataxin 10)
- CEP164 (centrosomal protein 164)
- MOK (MOK protein kinase)
- ANKRD12 (ankyrin repeat domain 12)
- GOLPH3 (golgi phosphoprotein 3)
- PFKL (phosphofructokinase, liver type)
- HAT1 (histone acetyltransferase 1)
- SMYD3 (SET and MYND domain containing 3)
- DPY19L2P2 (DPY19L2 pseudogene 2)
- AOX1 (aldehyde oxidase 1)
- ARL4C (ARF like GTPase 4C)
- FXYD6 (FXYD domain containing ion transport regulator 6)
- ATP2B2 (ATPase plasma membrane Ca2+ transporting 2)
- CLN3 (CLN3 lysosomal/endosomal transmembrane protein, battenin)
- PHKG2 (phosphorylase kinase catalytic subunit gamma 2)
- KNOP1 (lysine rich nucleolar protein 1)
- GP2 (glycoprotein 2)
- KIF15 (kinesin family member 15)
- IL17RC (interleukin 17 receptor C)
- HINT1 (histidine triad nucleotide binding protein 1)
- ABCD3 (ATP binding cassette subfamily D member 3)
- EPAS1 (endothelial PAS domain protein 1)
- CACNB1 (calcium voltage-gated channel auxiliary subunit beta 1)
- PPP1R17 (protein phosphatase 1 regulatory subunit 17)

Set: CPC019 HCC515 6H-BRD-K74155249-10.0
